Organism: Homo sapiens
Source: Harmonizome dataset Tahoe Therapeutics Tahoe 100M Perturbation Atlas
Set type: drug perturbation
Association: gene-drug perturbation associations by differential expression of gene following drug perturbation
Measurement: gene expression by RNA-seq

Increased expression (100):
- HSP90B1 (heat shock protein 90 beta family member 1)
- TRIO (trio Rho guanine nucleotide exchange factor)
- ASPH (aspartate beta-hydroxylase)
- FNDC3B (fibronectin type III domain containing 3B)
- ALCAM (activated leukocyte cell adhesion molecule)
- FN1 (fibronectin 1)
- HSP90AA1 (heat shock protein 90 alpha family class A member 1)
- MYH9 (myosin heavy chain 9)
- HSP90AB1 (heat shock protein 90 alpha family class B member 1)
- RBM39 (RNA binding motif protein 39)
- MDM2 (MDM2 proto-oncogene)
- HNRNPA2B1 (heterogeneous nuclear ribonucleoprotein A2/B1)
- APLP2 (amyloid beta precursor like protein 2)
- RAD21 (RAD21 cohesin complex component)
- RPL7 (ribosomal protein L7)
- TMSB4X (thymosin beta 4 X-linked)
- CANX (calnexin)
- LMO7 (LIM domain 7)
- CTNNA1 (catenin alpha 1)
- HNRNPU (heterogeneous nuclear ribonucleoprotein U)
- GOLGA4 (golgin A4)
- NPM1 (nucleophosmin 1)
- AHNAK (AHNAK nucleoprotein)
- YWHAZ (tyrosine 3-monooxygenase/tryptophan 5-monooxygenase activation protein zeta)
- GFPT1 (glutamine--fructose-6-phosphate transaminase 1)
- TPM4 (tropomyosin 4)
- LPP (LIM domain containing preferred translocation partner in lipoma)
- HMGB2 (high mobility group box 2)
- OGA (O-GlcNAcase)
- DCBLD2 (discoidin, CUB and LCCL domain containing 2)
- SAMD4A (sterile alpha motif domain containing 4A)
- MACF1 (microtubule actin crosslinking factor 1)
- NIPBL (NIPBL cohesin loading factor)
- SQSTM1 (sequestosome 1)
- HSPA5 (heat shock protein family A (Hsp70) member 5)
- IQGAP1 (IQ motif containing GTPase activating protein 1)
- GRB10 (growth factor receptor bound protein 10)
- PJA2 (praja ring finger ubiquitin ligase 2)
- NAV2 (neuron navigator 2)
- DSPP (dentin sialophosphoprotein)
- KMT2C (lysine methyltransferase 2C)
- CTSB (cathepsin B)
- KDM3A (lysine demethylase 3A)
- GBE1 (1,4-alpha-glucan branching enzyme 1)
- CEP350 (centrosomal protein 350)
- ACBD3 (acyl-CoA binding domain containing 3)
- EZR (ezrin)
- ANXA2 (annexin A2)
- NEK7 (NIMA related kinase 7)
- SPAG9 (sperm associated antigen 9)
- SET (SET nuclear proto-oncogene)
- EIF3H (eukaryotic translation initiation factor 3 subunit H)
- FNIP1 (folliculin interacting protein 1)
- TAX1BP1 (Tax1 binding protein 1)
- GPBP1 (GC-rich promoter binding protein 1)
- PABPC1 (poly(A) binding protein cytoplasmic 1)
- HNRNPDL (heterogeneous nuclear ribonucleoprotein D like)
- PRRC2C (proline rich coiled-coil 2C)
- S100A6 (S100 calcium binding protein A6)
- ERBIN (erbb2 interacting protein)
- ERO1A (endoplasmic reticulum oxidoreductase 1 alpha)
- KTN1 (kinectin 1)
- PARP14 (poly(ADP-ribose) polymerase family member 14)
- NPEPPS (aminopeptidase puromycin sensitive)
- RPLP0 (ribosomal protein lateral stalk subunit P0)
- ITGB1 (integrin subunit beta 1)
- ITCH (itchy E3 ubiquitin protein ligase)
- LDHA (lactate dehydrogenase A)
- MYO6 (myosin VI)
- TXNRD1 (thioredoxin reductase 1)
- DSCAM (DS cell adhesion molecule)
- RBM25 (RNA binding motif protein 25)
- PLEC (plectin)
- ADAM9 (ADAM metallopeptidase domain 9)
- EPCAM (epithelial cell adhesion molecule)
- APP (amyloid beta precursor protein)
- DNAJC5 (DnaJ heat shock protein family (Hsp40) member C5)
- PEG10 (paternally expressed 10)
- ATP1B1 (ATPase Na+/K+ transporting subunit beta 1)
- HNRNPA1 (heterogeneous nuclear ribonucleoprotein A1)
- SPTBN1 (spectrin beta, non-erythrocytic 1)
- LIMCH1 (LIM and calponin homology domains 1)
- HNRNPH1 (heterogeneous nuclear ribonucleoprotein H1)
- BZW1 (basic leucine zipper and W2 domains 1)
- CD47 (CD47 molecule)
- EIF3A (eukaryotic translation initiation factor 3 subunit A)
- SLMAP (sarcolemma associated protein)
- SEC23A (SEC23 homolog A, COPII component)
- CTNND1 (catenin delta 1)
- RNF19A (ring finger protein 19A, RBR E3 ubiquitin protein ligase)
- FLNB (filamin B)
- MYL6 (myosin light chain 6)
- SMAD3 (SMAD family member 3)
- PLOD2 (procollagen-lysine,2-oxoglutarate 5-dioxygenase 2)
- NACA (nascent polypeptide associated complex subunit alpha)
- PPP2R5E (protein phosphatase 2 regulatory subunit B'epsilon)
- CCNY (cyclin Y)
- TMF1 (TATA element modulatory factor 1)
- PTK2 (protein tyrosine kinase 2)
- AP2B1 (adaptor related protein complex 2 subunit beta 1)

Decreased expression (100):
- POTEF (POTE ankyrin domain family member F)
- FTL (ferritin light chain)
- TMSB10 (thymosin beta 10)
- GAPDH (glyceraldehyde-3-phosphate dehydrogenase)
- TSC22D2 (TSC22 domain family member 2)
- NDRG1 (N-myc downstream regulated 1)
- ACTG1 (actin gamma 1)
- HMGA1 (high mobility group AT-hook 1)
- BHLHE40 (basic helix-loop-helix family member e40)
- MT2A (metallothionein 2A)
- ZFP36L1 (ZFP36 like 1 zinc finger CCCH-type)
- ELF3 (E74 like ETS transcription factor 3)
- PHLDA1 (pleckstrin homology like domain family A member 1)
- G0S2 (G0/G1 switch 2)
- RPL32 (ribosomal protein L32)
- PKM (pyruvate kinase M1/2)
- GPRC5A (G protein-coupled receptor class C group 5 member A)
- GNAS (GNAS complex locus)
- RPS19 (ribosomal protein S19)
- MAP1B (microtubule associated protein 1B)
- CTSD (cathepsin D)
- CCNL1 (cyclin L1)
- MUC1 (mucin 1, cell surface associated)
- ENO2 (enolase 2)
- RPS2 (ribosomal protein S2)
- LY6E (lymphocyte antigen 6 family member E)
- HSPB1 (heat shock protein family B (small) member 1)
- S100A10 (S100 calcium binding protein A10)
- RPL28 (ribosomal protein L28)
- F3 (coagulation factor III, tissue factor)
- IER3 (immediate early response 3)
- MRPS6 (mitochondrial ribosomal protein S6)
- RPLP2 (ribosomal protein lateral stalk subunit P2)
- IFI27 (interferon alpha inducible protein 27)
- PSMD14 (proteasome 26S subunit, non-ATPase 14)
- EGR1 (early growth response 1)
- RPL36 (ribosomal protein L36)
- RPS27 (ribosomal protein S27)
- IFIT2 (interferon induced protein with tetratricopeptide repeats 2)
- S100A11 (S100 calcium binding protein A11)
- AZIN1 (antizyme inhibitor 1)
- DDX60L (DExD/H-box 60 like)
- PLP2 (proteolipid protein 2)
- FXR1 (FMR1 autosomal homolog 1)
- RIOK3 (RIO kinase 3)
- HILPDA (hypoxia inducible lipid droplet associated)
- UGCG (UDP-glucose ceramide glucosyltransferase)
- RYBP (RING1 and YY1 binding protein)
- COX7C (cytochrome c oxidase subunit 7C)
- RPS23 (ribosomal protein S23)
- PFN1 (profilin 1)
- CLDN4 (claudin 4)
- NRP1 (neuropilin 1)
- LOC112694756 (uncharaterized LOC112694756)
- ISG15 (ISG15 ubiquitin like modifier)
- PHLDA2 (pleckstrin homology like domain family A member 2)
- CSTB (cystatin B)
- SH3BGRL3 (SH3 domain binding glutamate rich protein like 3)
- RPS10 (ribosomal protein S10)
- AREG (amphiregulin)
- RCC1 (regulator of chromosome condensation 1)
- RPS3 (ribosomal protein S3)
- MPZL1 (myelin protein zero like 1)
- TPT1 (tumor protein, translationally-controlled 1)
- CALM1 (calmodulin 1)
- LDHB (lactate dehydrogenase B)
- COX7A2 (cytochrome c oxidase subunit 7A2)
- SSR2 (signal sequence receptor subunit 2)
- IFITM1 (interferon induced transmembrane protein 1)
- PTPRG (protein tyrosine phosphatase receptor type G)
- RPL35A (ribosomal protein L35a)
- RPL31 (ribosomal protein L31)
- ITGA2 (integrin subunit alpha 2)
- RPS15 (ribosomal protein S15)
- RPS13 (ribosomal protein S13)
- TXNIP (thioredoxin interacting protein)
- TNFRSF21 (TNF receptor superfamily member 21)
- ZMYND8 (zinc finger MYND-type containing 8)
- TACSTD2 (tumor associated calcium signal transducer 2)
- RPL19 (ribosomal protein L19)
- PPP4R1 (protein phosphatase 4 regulatory subunit 1)
- IFITM3 (interferon induced transmembrane protein 3)
- PFKFB3 (6-phosphofructo-2-kinase/fructose-2,6-biphosphatase 3)
- SEMA3B (semaphorin 3B)
- MAP3K13 (mitogen-activated protein kinase kinase kinase 13)
- SELENOK (selenoprotein K)
- CDK1 (cyclin dependent kinase 1)
- RPS25 (ribosomal protein S25)
- MYADM (myeloid associated differentiation marker)
- KPNA1 (karyopherin subunit alpha 1)
- GLRX (glutaredoxin)
- FAM162A (family with sequence similarity 162 member A)
- ANKRD37 (ankyrin repeat domain 37)
- NR2F2 (nuclear receptor subfamily 2 group F member 2)
- RALA (RAS like proto-oncogene A)
- SSBP2 (single stranded DNA binding protein 2)
- KHDC4 (KH domain containing 4, pre-mRNA splicing factor)
- ARF1 (ARF GTPase 1)
- CST3 (cystatin C)
- COX17 (cytochrome c oxidase copper chaperone COX17)

Gene set: Rifaximin_NCI-H2347
Rifaximin perturbation in NCI-H2347 cell line (Tahoe Therapeutics)
